# CPC018 MCF7 24H-acamprosate calcium-10.0

Organism: Homo sapiens
Source: Enrichr library LINCS L1000 Chem Pert
Set type: genes differentially expressed after treatment with a drug or compound
Resource: https://clue.io/

Up-regulated or higher (47):
- PSG3 (pregnancy specific beta-1-glycoprotein 3)
- NFATC4 (nuclear factor of activated T cells 4)
- TXNRD1 (thioredoxin reductase 1)
- GMFB (glia maturation factor beta)
- SPICE1 (spindle and centriole associated protein 1)
- TBC1D1 (TBC1 domain family member 1)
- GALR1 (galanin receptor 1)
- CAPN10 (calpain 10)
- CXCR4 (C-X-C motif chemokine receptor 4)
- PPFIBP2 (PPFIB scaffold protein 2)
- SFRP1 (secreted frizzled related protein 1)
- IGHMBP2 (immunoglobulin mu DNA binding protein 2)
- CHAC1 (ChaC glutathione specific gamma-glutamylcyclotransferase 1)
- CUL4B (cullin 4B)
- PCBD1 (pterin-4 alpha-carbinolamine dehydratase 1)
- YME1L1 (YME1 like 1 ATPase)
- INTS9 (integrator complex subunit 9)
- HUS1 (HUS1 checkpoint clamp component)
- HNRNPA3 (heterogeneous nuclear ribonucleoprotein A3)
- TNFRSF9 (TNF receptor superfamily member 9)
- GCLC (glutamate-cysteine ligase catalytic subunit)
- SIGLEC8 (sialic acid binding Ig like lectin 8)
- MLEC (malectin)
- CRYGB (crystallin gamma B)
- PRPF4 (pre-mRNA splicing tri-snRNP complex factor PRPF4)
- PGAM1 (phosphoglycerate mutase 1)
- PTPN21 (protein tyrosine phosphatase non-receptor type 21)
- PWP1 (PWP1 homolog, endonuclein)
- ZNF329 (zinc finger protein 329)
- NOX1 (NADPH oxidase 1)
- CAP2 (cyclase associated actin cytoskeleton regulatory protein 2)
- TANC2 (tetratricopeptide repeat, ankyrin repeat and coiled-coil containing 2)
- CFAP68 (cilia and flagella associated protein 68)
- TM6SF1 (transmembrane 6 superfamily member 1)
- NPHP4 (nephrocystin 4)
- DNMT1 (DNA methyltransferase 1)
- IMPG1 (interphotoreceptor matrix proteoglycan 1)
- AASS (aminoadipate-semialdehyde synthase)
- MPZL1 (myelin protein zero like 1)
- IFT122 (intraflagellar transport 122)
- PPIA (peptidylprolyl isomerase A)
- JUN (Jun proto-oncogene, AP-1 transcription factor subunit)
- DUSP6 (dual specificity phosphatase 6)
- ATP2B3 (ATPase plasma membrane Ca2+ transporting 3)
- ARHGAP12 (Rho GTPase activating protein 12)
- TAPBPL (TAP binding protein like)
- KCNMA1 (potassium calcium-activated channel subfamily M alpha 1)

Down-regulated or lower (28):
- ADAMTS8 (ADAM metallopeptidase with thrombospondin type 1 motif 8)
- CSH1 (chorionic somatomammotropin hormone 1)
- APEH (acylaminoacyl-peptide hydrolase)
- CREBZF (CREB/ATF bZIP transcription factor)
- ABHD5 (abhydrolase domain containing 5, lysophosphatidic acid acyltransferase)
- BCLAF1 (BCL2 associated transcription factor 1)
- DNPH1 (2'-deoxynucleoside 5'-phosphate N-hydrolase 1)
- CASP10 (caspase 10)
- GATA3 (GATA binding protein 3)
- HCG4B (HLA complex group 4B)
- ATXN1 (ataxin 1)
- AMBN (ameloblastin)
- GP9 (glycoprotein IX platelet)
- DHRS12 (dehydrogenase/reductase 12)
- CPNE6 (copine 6)
- ADSL (adenylosuccinate lyase)
- CASKIN2 (CASK interacting protein 2)
- CREBBP (CREB binding lysine acetyltransferase)
- KNOP1 (lysine rich nucleolar protein 1)
- CASP1 (caspase 1)
- BAHD1 (bromo adjacent homology domain containing 1)
- CENPS (centromere protein S)
- FEZ2 (fasciculation and elongation protein zeta 2)
- DHRS2 (dehydrogenase/reductase 2)
- AK2 (adenylate kinase 2)
- ASMT (acetylserotonin O-methyltransferase)
- ADGRB1 (adhesion G protein-coupled receptor B1)
- CACNB1 (calcium voltage-gated channel auxiliary subunit beta 1)
